Organism: Homo sapiens
Source: Harmonizome dataset LINCS L1000 CMAP Signatures of Differentially Expressed Genes for Small Molecules
Set type: small molecule perturbation
Association: gene-small molecule associations by differential expression of gene following small molecule perturbation
Measurement: gene expression by L1000 assay

Increased expression (90):
TSC22D3, SHMT2, GADD45B, TPD52L1, RHOB, ITM2A, IGFBP7, HAPLN1, XPOT, AARS1, BTG1, CEBPB, RCAN1, PSAT1, XBP1, SARS1, CALCOCO2, DEPTOR, PMAIP1, CARS1, YARS1, CTH, KLF4, LGR5, ARG2,
CA2, MOCOS, TXNRD1, SERPINB1, SAT1, IFRD1, SLC7A11, PPP1R15A, H1-0, GARS1, SLC1A4, 1060P11.3, GADD45A, FHL1, IGHM, LARP6, COL3A1, PLCB4, S100P, DUSP1, WARS1, HERPUD1, EPAS1, KLF2, SIK1,
GDF15, STAT1, SLC38A2, DDIT3, HMOX1, MSX1, SLC7A5, CD55, FHL2, CBS, TRIB3, CCNA1, DCN, STC2, CEBPG, ATF3, PALLD, SLC3A2, PHGDH, MAFF, ZFAND5, MARS1, CHAC1, EPRS1, DDIT4,
CCNB1IP1, RBCK1, NUPR1, KLF5, ARHGEF2, PCK2, TCEA1, INHBE, CHIC2, ASS1, TFF3, RABGAP1L, ATF4, ASNS, MYC

Decreased expression (29):
- AURKA (aurora kinase A)
- B3GNT1
- BCHE (butyrylcholinesterase)
- BUB1 (BUB1 mitotic checkpoint serine/threonine kinase)
- CCNF (cyclin F)
- CFI (complement factor I)
- CTSH (cathepsin H)
- DPYD (dihydropyrimidine dehydrogenase)
- ELK3 (ETS transcription factor ELK3)
- EMP3 (epithelial membrane protein 3 (MAM blood group))
- FLRT2 (fibronectin leucine rich transmembrane protein 2)
- HMGCS1 (3-hydroxy-3-methylglutaryl-CoA synthase 1)
- HPGD (15-hydroxyprostaglandin dehydrogenase)
- IL27RA (interleukin 27 receptor subunit alpha)
- KIF20A (kinesin family member 20A)
- LMO3 (LIM domain only 3)
- LPAR6 (lysophosphatidic acid receptor 6)
- MAFB (MAF bZIP transcription factor B)
- MEIS2 (Meis homeobox 2)
- PLK1 (polo like kinase 1)
- PLN (phospholamban)
- PLOD2 (procollagen-lysine,2-oxoglutarate 5-dioxygenase 2)
- PSRC1 (proline and serine rich coiled-coil 1)
- RANBP6 (RAN binding protein 6)
- S100A8 (S100 calcium binding protein A8)
- S100A9 (S100 calcium binding protein A9)
- SHCBP1 (SHC binding and spindle associated 1)
- SPON1 (spondin 1)
- UBE2S (ubiquitin conjugating enzyme E2 S)

Gene set: BRD-K28120860_-666_A375_6.0_h_10.0_um
